Organism: Homo sapiens
Source: Harmonizome dataset Carcinogenome Chemical Perturbation Carcinogenicity Signatures
Set type: small molecule perturbation
Association: gene-small molecule perturbation associations by differential expression of gene following small molecule perturbation
Measurement: gene expression by L1000 assay

Increased expression (38):
- SLC27A3 (solute carrier family 27 member 3)
- MAP7 (microtubule associated protein 7)
- CIAO3 (cytosolic iron-sulfur assembly component 3)
- ABHD6 (abhydrolase domain containing 6, acylglycerol lipase)
- MEST (mesoderm specific transcript)
- NUDT9 (nudix hydrolase 9)
- MMP2 (matrix metallopeptidase 2)
- CCL2 (C-C motif chemokine ligand 2)
- TENT4A (terminal nucleotidyltransferase 4A)
- CHN1 (chimerin 1)
- SQOR (sulfide quinone oxidoreductase)
- ETS1 (ETS proto-oncogene 1, transcription factor)
- RRS1 (regulator of ribosome synthesis 1)
- MYLK (myosin light chain kinase)
- CSK (C-terminal Src kinase)
- NR1H2 (nuclear receptor subfamily 1 group H member 2)
- SFTPB (surfactant protein B)
- IKBKE (inhibitor of nuclear factor kappa B kinase subunit epsilon)
- PPARG (peroxisome proliferator activated receptor gamma)
- UBQLN2 (ubiquilin 2)
- PACSIN3 (protein kinase C and casein kinase substrate in neurons 3)
- H2BC21 (H2B clustered histone 21)
- HLA-DMA (major histocompatibility complex, class II, DM alpha)
- PLA2G4A (phospholipase A2 group IVA)
- NIT1 (nitrilase 1)
- MOB3B (MOB kinase activator 3B)
- ANTKMT (adenine nucleotide translocase lysine methyltransferase)
- MBOAT7 (membrane bound acylglycerophosphatidylinositol O-acyltransferase MBOAT7)
- CD40 (CD40 molecule)
- AMDHD2 (amidohydrolase domain containing 2)
- RPUSD2 (RNA pseudouridine synthase domain containing 2)
- GEMIN8 (gem nuclear organelle associated protein 8)
- ANKRD40CL (ANKRD40 C-terminal like)
- RPS6KA1 (ribosomal protein S6 kinase A1)
- PTK2 (protein tyrosine kinase 2)
- DFFA (DNA fragmentation factor subunit alpha)
- FPR3 (formyl peptide receptor 3)
- ANKRD34C (ankyrin repeat domain 34C)

Decreased expression (32):
- LDHD (lactate dehydrogenase D)
- RNF167 (ring finger protein 167)
- YTHDF1 (YTH N6-methyladenosine RNA binding protein F1)
- PCNA (proliferating cell nuclear antigen)
- TARBP1 (tRNA guanosine 2 -O-methyltransferase TARBP1)
- PROS1 (protein S)
- SLC35F2 (solute carrier family 35 member F2)
- ZNF586 (zinc finger protein 586)
- IARS2 (isoleucyl-tRNA synthetase 2, mitochondrial)
- CHIC2 (cysteine rich hydrophobic domain 2)
- NT5DC2 (5'-nucleotidase domain containing 2)
- GNAS (GNAS complex locus)
- MAP4K4 (mitogen-activated protein kinase kinase kinase kinase 4)
- HSPB1 (heat shock protein family B (small) member 1)
- MNAT1 (MNAT1 component of CDK activating kinase)
- TM9SF3 (transmembrane 9 superfamily member 3)
- MTA1 (metastasis associated 1)
- HMGCS1 (3-hydroxy-3-methylglutaryl-CoA synthase 1)
- TATDN2 (TatD DNase domain containing 2)
- MRPS2 (mitochondrial ribosomal protein S2)
- ETFB (electron transfer flavoprotein subunit beta)
- TCERG1 (transcription elongation regulator 1)
- PPY (pancreatic polypeptide)
- DNTTIP2 (deoxynucleotidyltransferase terminal interacting protein 2)
- TCEAL4 (transcription elongation factor A like 4)
- CBR1 (carbonyl reductase 1)
- CRELD2 (CRELD disulfide isomerase 2)
- TERF2IP (TERF2 interacting protein)
- PECR (peroxisomal trans-2-enoyl-CoA reductase)
- PPP2R2A (protein phosphatase 2 regulatory subunit Balpha)
- SIPA1 (signal-induced proliferation-associated 1)
- ACLY (ATP citrate lyase)

Gene list: CRCGN010_HEPG2_24H:J02
2-methyl-2-[4-(1,2,3,4-tetrahydro-1-naphthalenyl)phenoxy]propanoic acid 10.63 um perturbation at 24 h in HEPG2 (Carcinogenome)
